Organism: Homo sapiens
Source: Harmonizome dataset LINCS L1000 CMAP Signatures of Differentially Expressed Genes for Small Molecules
Set type: small molecule perturbation
Association: gene-small molecule associations by differential expression of gene following small molecule perturbation
Measurement: gene expression by L1000 assay

Increased expression (31):
- PEG3 (paternally expressed 3)
- PLA2G2A (phospholipase A2 group IIA)
- CXCL9 (C-X-C motif chemokine ligand 9)
- MAN1A1 (mannosidase alpha class 1A member 1)
- CAST (calpastatin)
- 1060P11.3
- MEOX2 (mesenchyme homeobox 2)
- TNFAIP3 (TNF alpha induced protein 3)
- NPTX2 (neuronal pentraxin 2)
- SPON1 (spondin 1)
- FN1 (fibronectin 1)
- CCND2 (cyclin D2)
- JAG1 (jagged canonical Notch ligand 1)
- MPPED2 (metallophosphoesterase domain containing 2)
- MAFF (MAF bZIP transcription factor F)
- SCGB1D2 (secretoglobin family 1D member 2)
- IL13RA1 (interleukin 13 receptor subunit alpha 1)
- RGCC (regulator of cell cycle)
- TPD52L1 (TPD52 like 1)
- DUSP22 (dual specificity phosphatase 22)
- ZFP36L2 (ZFP36 like 2 zinc finger CCCH-type)
- SOD2 (superoxide dismutase 2)
- SST (somatostatin)
- GPNMB (glycoprotein nmb)
- IGFBP5 (insulin like growth factor binding protein 5)
- AZGP1 (alpha-2-glycoprotein 1, zinc-binding)
- RBP4 (retinol binding protein 4)
- AHNAK (AHNAK nucleoprotein)
- TLE1 (TLE family member 1, transcriptional corepressor)
- NRCAM (neuronal cell adhesion molecule)
- SFRP4 (secreted frizzled related protein 4)

Decreased expression (28):
SRC, TCN1, SLC27A2, IFI44L, IGFBP6, IFIT1, CLDN18, UBR7, DLC1, BST2, GPRC5A, TFPI, MX1, HMGCS1, HPGD, OASL, SLC26A2, LBH, OAS1, IFI27, IFI6, ISG15, FLRT3, SLC1A1, DDX3Y,
IFI44, USP18, IFIT3

Set: BRD-K93023739_IKK Inhibitor X_VCAP_6.0_h_6.0_um
